Organism: Homo sapiens
Source: Enrichr library LINCS L1000 Chem Pert
Set type: genes differentially expressed after treatment with a drug or compound
Resource: https://clue.io/

Up-regulated or higher (18):
- ADSL (adenylosuccinate lyase)
- VPS26C (VPS26 endosomal protein sorting factor C)
- GATA3 (GATA binding protein 3)
- ARPP19 (cAMP regulated phosphoprotein 19)
- DPYD (dihydropyrimidine dehydrogenase)
- BABAM2 (BRISC and BRCA1 A complex member 2)
- APBB2 (amyloid beta precursor protein binding family B member 2)
- FXYD5 (FXYD domain containing ion transport regulator 5)
- CDC14B (cell division cycle 14B)
- ALDOB (aldolase, fructose-bisphosphate B)
- NIPSNAP1 (nipsnap homolog 1)
- CCN2 (cellular communication network factor 2)
- AKR1C1 (aldo-keto reductase family 1 member C1)
- DSG2 (desmoglein 2)
- ENPP1 (ectonucleotide pyrophosphatase/phosphodiesterase 1)
- ATXN7L1 (ataxin 7 like 1)
- BNIP3L (BCL2 interacting protein 3 like)
- RNPS1 (RNA binding protein with serine rich domain 1)

Down-regulated or lower (13):
HUS1, TBC1D1, IER3IP1, XK, MARS1, NPDC1, KTN1, IGHM, RPAIN, TM2D3, HTR5A, TANC2, BCAR3

Gene set: CPC008 VCAP 6H-kuc104139 kuc104139n-10.0
